Organism: Homo sapiens
Source: Enrichr library LINCS L1000 Chem Pert Consensus Sigs
Set type: genes differentially expressed after treatment with a drug or compound
Resource: https://maayanlab.cloud/sigcom-lincs/#/Download

Up-regulated or higher (248):
AATF, ACOT9, ACSL1, ACTC1, ACTN1, ACTN4, ADAM19, ADCY7, ADRM1, AIM2, ALOX5AP, AMD1, AMIGO2, AMMECR1, AMOTL2, ANKRD27, ARHGAP45, ARHGDIA, ARHGEF10, ASL, ATF4, AURKA, AURKB, AUTS2, AVEN,
AXIN1, AXL, BCL7B, BIRC5, BOP1, CADM1, CARD10, CAV2, CAVIN1, CBS, CCDC59, CCDC86, CCN1, CCNB2, CCND1, CCT6A, CDC20, CDC42BPB, CDCA8, CHD7, CHORDC1, CHST2, CNN2, COL11A1, COL2A1,
COL9A3, COTL1, CTPS1, CXCL2, DDX39A, DDX56, DEPDC1, DKK1, DLC1, DMTF1, DNAJB2, DNAJC2, DSE, EHD1, EIF3B, EIF5, ELOVL1, ENTPD4, EPB41L4B, F3, FERMT2, FOSL1, FOXD1, FSTL3, FTSJ1,
FXYD5, GADD45A, GADD45B, GAL, GLS, GPRC5A, GTSE1, HAMP, HMG20B, HNRNPH3, HOXB6, HSPA8, HUS1, IDO1, IFRD1, IFRD2, IMP4, IRAK1, IRF4, ITGA3, JADE2, JMJD6, JPT2, JUN, KIF14,
KIF18B, KIF20A, KPNB1, KRT18, L1CAM, LCP1, LEFTY1, LIMCH1, LMNB2, LMO3, LRRC59, LSG1, LSM5, LSM7, MAK16, MALT1, MAP7D1, MDN1, MET, MGLL, MICAL2, MICALL1, MIOS, MKI67, MLXIP,
MOK, MPRIP, MRTO4, MT1E, MT1F, MT1G, MT1H, MT1HL1, MT1M, MT1X, MT2A, MYBL1, MYO1E, MYRF, NCOR2, NELL2, NLE1, NLRP2, NMT1, NNMT, NPTX2, ODC1, OSBPL3, P2RX5, P3H2,
PDXK, PFAS, PFKFB3, PFKP, PHLDA2, PIEZO1, PLAAT3, PLAUR, PLEKHJ1, PLK1, PLK2, PLOD2, PLS3, PMM2, PODXL, POLR2E, POLR3G, POU2AF1, PPP1R14B, PRKCA, PRPF3, PSMA7, PSMD11, PUM3, PVR,
PWP2, PXN, RAB8A, RABEP2, RASSF1, RBM34, RFTN1, RIOX2, RPL10, RRP15, RRS1, RTN1, RUBCNL, SAFB2, SAMD4A, SEC61G, SEMA3C, SERPINE1, SF1, SF3A2, SFPQ, SLC20A1, SLC2A1, SLC35F2, SLC43A3,
SLC7A1, SLC7A5, SLTM, SMC4, SMURF2, SNX11, SON, SPP1, SRRT, SRSF7, STEAP3, STUB1, STX1A, TACC3, TBL2, TCL1A, TCTA, TEAD4, TENM3, TENT4A, TEX261, TGFBI, TGM2, THUMPD2, TIMM13,
TNFRSF12A, TNFRSF17, TNS3, TPD52L2, TPM1, TPM4, TRAF3, TUBA4A, TUBB2A, TUBB4B, TUBB6, U2AF1, UAP1, UBE2S, UPP1, VAMP8, VOPP1, VSIG4, WDR77, WWC2, YKT6, ZNF586, ZYX

Down-regulated or lower (247):
ABCB1, ACAT2, ACKR3, ACTA2, ADAMTS5, ADD3, ADGRL4, ADH5, AHCY, AHR, AKR1B10, AKR1C1, AKR1C2, AKR1C3, AKR7A2, AKR7A3, ALDH1A1, ALDH3A1, ALDH3A2, ALDH6A1, ALDOC, ANG, ANKRD46, APOD, APOLD1,
AQP3, ARMCX1, ASCL1, ATXN1, B4GALT5, B4GAT1, BAALC, BBOX1, BDH2, BEX4, BNIP3L, C1S, CALHM2, CALML3, CAMLG, CCNE2, CCNG1, CCNG2, CD34, CD46, CDK1, CDKN1B, CEACAM1, CFB, CFI,
CHMP1B, CLCA2, CLCA4, CLDND1, COL15A1, COL3A1, CPE, CRABP2, CRNN, CRYL1, CST3, CSTA, CTR9, CTSK, CXADR, CXCL10, CXCL6, CYB5A, CYP4F3, DACH1, DDB2, DDIT4, DDX60, DHCR7, DSP,
E2F2, EMCN, EPHX1, ERG28, ERGIC3, ETNK1, F2R, F2RL1, FABP4, FABP5, FCGRT, FHL1, FOXN3, FUCA1, FXYD3, FZD6, GATM, GCLC, GDF15, GEM, GGH, GLUL, GNPDA1, GPNMB, GPX2,
GREM1, GRN, GSTA1, GSTA4, GSTM3, HADH, HADHB, HBP1, HECA, HLA-B, HMGCS1, HMOX1, HNMT, HNRNPH2, ID2, IDH1, IDH2, IDI1, IFI27, IFI6, IFIT1, IFITM1, IFNGR1, IL1RN, INSIG1,
ISG15, JAG1, JMJD1C, KCNJ2, KLHL24, KRAS, KRT13, KRT15, KRT5, KRT6A, KRT6B, LAMP2, LAMTOR3, LDLRAD4, LGALS3BP, LIPA, LMO2, LY6D, MAGED1, MANSC1, MAP2K6, MARCKSL1, MDK, MEIS1, MFAP4,
MGP, MGST2, MGST3, MSMO1, MXI1, MYL6B, MYLIP, NEU1, NNT, NPC2, NQO1, NTRK2, OAT, PAMR1, PANK3, PAPSS1, PBX1, PBXIP1, PCNA, PENK, PERP, PFDN5, PGD, PI3, PLCB1,
PLEKHF2, PLIN2, PLPP3, PNRC1, PPP1R3C, PRDX2, PSAP, PTN, RBBP4, RBP1, RCN2, RGS5, RIDA, RNF139, RNF5, RNMT, ROBO1, RPS4Y1, RUNDC3B, S100A7, S100P, SCAND1, SCD, SCP2, SCPEP1,
SELENOP, SERPINB3, SERPINB4, SERPINB5, SERPINF1, SERPINI1, SESN1, SFRP1, SGK1, SH3BGRL, SLC17A3, SLC67A1, SMPDL3A, SOX4, SPARCL1, SPRR2B, SPRR3, SPRY1, SQLE, SRGN, SVIL, SYT1, TACSTD2, TCEAL1, TCIM,
TFPI, TIPARP, TM2D3, TM4SF1, TM7SF2, TMED10, TMEM135, TNFSF10, TP63, TRIM22, TSC22D1, TSPAN6, TSPAN7, TSPYL5, TUBA1A, UBE2A, UGT2B28, VAT1, WEE1, WFDC2, WLS, YPEL5

Gene set: GW-843682X
